Organism: Homo sapiens
Source: ChEA3 benchmark signatures
Content: genes that go up after a single transcription factor is knocked out, knocked down or overexpressed (GEO study)

Genes (335):
A2M, ABCA8, ACSF2, ADGRL2, ADM, ADRB2, ALDH1A3, ANGPT1, ANKRD13C-DT, ANOS1, ANXA4, AQP1, ARHGAP29, ARMCX1, ARRB1, ARSJ, ASPN, ATF3, ATP10D, ATP2B1, ATP6V1G2, B3GALT2, BACH2, BBOF1, BBOX1,
BDNF, BHLHE40, BMP5, BNC2, BTG1, C1R, CA12, CALCOCO1, CALCRL, CALHM2, CAMK2N1, CAPN6, CCL2, CCN1, CCN2, CCNG2, CCPG1, CDC42EP3, CDH2, CEMIP, CHAC1, CHST2, CLIP3, COL11A1, COL1A2,
COL3A1, COL5A1, COL6A3, COLEC12, CPE, CRABP1, CRABP2, CRELD1, CRISPLD2, CRYAB, CSGALNACT1, CTSF, CTSK, CTSO, CUL7, CXCL12, CXCL14, CXCL8, CYP1B1, CYTL1, DAAM2, DAB2, DACH1, DACT1, DCHS1,
DCLK1, DCN, DDIT4, DDX60, DENND2A, DKK1, DNAJB9, DNM1, DPYD, DRAM1, DSP, EDN1, EDNRA, EGR1, EGR2, EGR3, EHD3, ENC1, EPAS1, ETHE1, EYA1, FAM110B, FAM114A1, FAP, FAR2,
FBN1, FGL2, FHL1, FILIP1L, FKBP9, FMO1, FOS, FOXC1, FOXO1, FRMD4A, FZD7, GAA, GAP43, GAS2, GAS7, GATA6, GDF15, GEM, GPC4, GPNMB, GPR37, GPX3, GSDME, GSN, GUCY1A2,
H2AC19, H2AC6, H2BC21, HEY1, HMGCL, HTRA1, IER3, IFI44L, IFITM1, IGFBP2, IGFBP5, IGFBP7, IGSF3, IL11RA, IL33, INHBE, IRF9, ITGA4, ITPR1, JAM2, JUNB, KCNMB4, KCTD12, KDELR3, KDR,
KIF5C, KIFAP3, KIZ, KLF3-AS1, KLHL24, LARP6, LGALS3, LIMCH1, LINC00312, LITAF, LMCD1, LMO2, LMO4, LOX, LOXL2, LPL, LRP1, LRP10, LRP1B, LRRC17, LTBP1, LUM, MAGED2, MANBA, MAP2,
MARK1, MATN2, MEF2C, MFAP4, MGLL, MGP, MICAL1, MME, MMP2, MTUS1, MVP, MXD4, MXRA5, MYL5, MYLIP, MYLK, NBEA, NBL1, NDRG1, NEDD9, NID1, NID2, NLRP1, NMRK1, NNMT,
NR3C1, NR4A2, NT5E, NUAK1, NUPR1, OAS1, OLFML2A, OPTN, ORAI3, OSR2, P4HA2, PAMR1, PCK2, PCTP, PDCD4, PDGFRA, PDGFRB, PDGFRL, PDLIM1, PDLIM2, PDP1, PDZD2, PDZRN3, PHLDA1, PID1,
PIM1, PINK1, PLAC1, PLAT, PLAU, PLCB4, PLK2, PLSCR4, PMP22, PNRC1, POLD4, PPIC, PPP1R3C, PRPH, PTGFR, PTGS2, PTN, PTPRG, PTPRO, PTX3, RAI14, RASL11B, RASL12, RBMS3, RFTN1,
RGS16, RGS20, RGS4, RHOBTB1, RIN2, RNASE4, ROR1, RPS6KA5, RTN1, S100A4, SASH1, SAT1, SCRG1, SDC2, SELENBP1, SELENOP, SEMA3A, SEMA6A, SEMA6D, SERPINE1, SERPINF1, SERPING1, SH3BP5, SIGLEC15, SLAMF1,
SLC14A1, SLC17A5, SNAI2, SNED1, SNX7, SOBP, SORL1, SOSTDC1, SOX9, SPARCL1, SPATA20, SPATA6, SPATA7, SPOCK1, SPRY1, SPRY2, SRPX, STC1, STON1, SULF1, SYNE3, SYNPO, TDO2, TENM3, TFAP2B,
TFAP2C, TGFB1I1, TGFB2, TGFBI, TGFBR3, THSD7A, TLE1, TMEM100, TMEM45A, TNFAIP3, TNFSF15, TNFSF18, TNFSF4, TNIK, TNS3, TP53I3, TRAM2, TRAPPC6A, TRIB3, TRIL, TRIM62, TRPS1, TSPAN5, UBE2L6, UGCG,
VCAM1, VCAN, VLDLR, WIPI1, ZC2HC1A, ZCCHC24, ZFHX4, ZFP36, ZIC1, ZNF804A

Experiment: FLI1 KD HUMAN GSE27524 CREEDSID GENE 1596 UP
